Set: Fluorescein
Species: Homo sapiens
Database: Harmonizome dataset DeepCoverMOA Drug Mechanisms of Action
Link: https://pubchem.ncbi.nlm.nih.gov/compound/16850
Set type: drug perturbation
Association: gene-small molecule associations by differential expression of gene following small molecule perturbation
Measurement: protein expression by mass spectrometry

High expression (100):
- H3C1 (H3 clustered histone 1)
- UFC1 (ubiquitin-fold modifier conjugating enzyme 1)
- SP100 (SP100 nuclear body protein)
- HIF1A (hypoxia inducible factor 1 subunit alpha)
- TMEM183BP (transmembrane protein 183B, pseudogene)
- HDAC7 (histone deacetylase 7)
- SCAND1 (SCAN domain containing 1)
- ENKD1 (enkurin domain containing 1)
- NOL3 (nucleolar protein 3)
- ZNF395 (zinc finger protein 395)
- GOT2 (glutamic-oxaloacetic transaminase 2)
- ABCA7 (ATP binding cassette subfamily A member 7)
- TDG (thymine DNA glycosylase)
- MIER2 (MIER family member 2)
- RHOA (ras homolog family member A)
- SYDE1 (synapse defective Rho GTPase activating protein 1)
- ARPP19 (cAMP regulated phosphoprotein 19)
- ANKRD39 (ankyrin repeat domain 39)
- RAD51C (RAD51 paralog C)
- RND3 (Rho family GTPase 3)
- ATXN1 (ataxin 1)
- XRN2 (5'-3' exoribonuclease 2)
- SFXN5 (sideroflexin 5)
- POLR1D (RNA polymerase I and III subunit D)
- UBE2N (ubiquitin conjugating enzyme E2 N)
- TIMM17A (translocase of inner mitochondrial membrane 17A)
- TVP23C (trans-golgi network vesicle protein 23 homolog C)
- FBXO34 (F-box protein 34)
- PRR3 (proline rich 3)
- ZNF611 (zinc finger protein 611)
- PRXL2C (peroxiredoxin like 2C)
- USP19 (ubiquitin specific peptidase 19)
- ZNF354B (zinc finger protein 354B)
- ZNRF1 (zinc and ring finger 1)
- DCK (deoxycytidine kinase)
- PIGH (phosphatidylinositol glycan anchor biosynthesis class H)
- PER2 (period circadian regulator 2)
- CIAO2B (cytosolic iron-sulfur assembly component 2B)
- PPP1R2B (PPP1R2 family member B)
- SPECC1 (sperm antigen with calponin homology and coiled-coil domains 1)
- PLEKHN1 (pleckstrin homology domain containing N1)
- SLC66A2 (solute carrier family 66 member 2)
- GPSM2 (G protein signaling modulator 2)
- ZMAT3 (zinc finger matrin-type 3)
- ATP6V1F (ATPase H+ transporting V1 subunit F)
- UBE2C (ubiquitin conjugating enzyme E2 C)
- POLE4 (DNA polymerase epsilon 4, accessory subunit)
- SMIM12 (small integral membrane protein 12)
- MCFD2 (multiple coagulation factor deficiency 2, ER cargo receptor complex subunit)
- CYP1A1 (cytochrome P450 family 1 subfamily A member 1)
- NEDD8 (NEDD8 ubiquitin like modifier)
- PUM1 (pumilio RNA binding family member 1)
- CBX3 (chromobox 3)
- ZNF428 (zinc finger protein 428)
- ANP32E (acidic nuclear phosphoprotein 32 family member E)
- DNMT3B (DNA methyltransferase 3 beta)
- CDON (cell adhesion associated, oncogene regulated)
- GPD1 (glycerol-3-phosphate dehydrogenase 1)
- PCBP3 (poly(rC) binding protein 3)
- TMEM106C (transmembrane protein 106C)
- CUEDC1 (CUE domain containing 1)
- OBSL1 (obscurin like cytoskeletal adaptor 1)
- CHCHD4 (coiled-coil-helix-coiled-coil-helix domain containing 4)
- TRIM65 (tripartite motif containing 65)
- SERF2 (small EDRK-rich factor 2)
- ZKSCAN2 (zinc finger with KRAB and SCAN domains 2)
- SMPD1 (sphingomyelin phosphodiesterase 1)
- NEMP2 (nuclear envelope integral membrane protein 2)
- TAF9B (TATA-box binding protein associated factor 9b)
- ALG8 (ALG8 alpha-1,3-glucosyltransferase)
- PSME2 (proteasome activator subunit 2)
- RPL30 (ribosomal protein L30)
- JMJD4 (jumonji domain containing 4)
- UBE2B (ubiquitin conjugating enzyme E2 B)
- SPC24 (SPC24 component of NDC80 kinetochore complex)
- CELSR2 (cadherin EGF LAG seven-pass G-type receptor 2)
- MACC1 (MET transcriptional regulator MACC1)
- BOLA1 (bolA family member 1)
- CSGALNACT2 (chondroitin sulfate N-acetylgalactosaminyltransferase 2)
- MAGEE1 (MAGE family member E1)
- UBE2NL (ubiquitin conjugating enzyme E2 N like (gene/pseudogene))
- SLC37A1 (solute carrier family 37 member 1)
- N4BP3 (NEDD4 binding protein 3)
- OSER1 (oxidative stress responsive serine rich 1)
- TPM2 (tropomyosin 2)
- SOX4 (SRY-box transcription factor 4)
- HNRNPK (heterogeneous nuclear ribonucleoprotein K)
- METTL4 (methyltransferase 4, N6-adenosine)
- SSNA1 (SS nuclear autoantigen 1)
- PFKFB1 (6-phosphofructo-2-kinase/fructose-2,6-biphosphatase 1)
- SYN1 (synapsin I)
- UBQLN2 (ubiquilin 2)
- EPN3 (epsin 3)
- GTF3C6 (general transcription factor IIIC subunit 6)
- KDM4C (lysine demethylase 4C)
- HMGXB3 (HMG-box containing 3)
- KCNAB2 (potassium voltage-gated channel subfamily A regulatory beta subunit 2)
- FRRS1 (ferric chelate reductase 1)
- FEM1A (fem-1 homolog A)
- DMTF1 (cyclin D binding myb like transcription factor 1)

Low expression (100):
- IRF9 (interferon regulatory factor 9)
- TEN1 (TEN1 subunit of CST complex)
- RGN (regucalcin)
- DAP (death associated protein)
- PIP (prolactin induced protein)
- DEPTOR (DEP domain containing MTOR interacting protein)
- RGPD2 (RANBP2 like and GRIP domain containing 2)
- PCSK5 (proprotein convertase subtilisin/kexin type 5)
- TMEM184A (transmembrane protein 184A)
- VGF (VGF nerve growth factor inducible)
- FGF19 (fibroblast growth factor 19)
- IFITM3 (interferon induced transmembrane protein 3)
- EVA1C (eva-1 homolog C)
- BBS9 (Bardet-Biedl syndrome 9)
- SOD1 (superoxide dismutase 1)
- IL13RA1 (interleukin 13 receptor subunit alpha 1)
- DNAJB9 (DnaJ heat shock protein family (Hsp40) member B9)
- ZSWIM7 (zinc finger SWIM-type containing 7)
- BLOC1S3 (biogenesis of lysosomal organelles complex 1 subunit 3)
- SLC25A23 (solute carrier family 25 member 23)
- FAM110C (family with sequence similarity 110 member C)
- PYGM (glycogen phosphorylase, muscle associated)
- HSPA8 (heat shock protein family A (Hsp70) member 8)
- SLC39A3 (solute carrier family 39 member 3)
- POFUT3 (protein O-fucosyltransferase 3)
- RHOD (ras homolog family member D)
- MT-CO1 (mitochondrially encoded cytochrome c oxidase I)
- PRDM16 (PR/SET domain 16)
- FN1 (fibronectin 1)
- HBA1 (hemoglobin subunit alpha 1)
- ZNF484 (zinc finger protein 484)
- CREG1 (cellular repressor of E1A stimulated genes 1)
- TMEM219 (transmembrane protein 219)
- TMEM59 (transmembrane protein 59)
- MSANTD4 (Myb/SANT DNA binding domain containing 4 with coiled-coils)
- KIAA1210 (KIAA1210)
- VSIR (V-set immunoregulatory receptor)
- ARL14EPL (ARF like GTPase 14 effector protein like)
- PLEKHA3 (pleckstrin homology domain containing A3)
- EHD3 (EH domain containing 3)
- B4GALT2 (beta-1,4-galactosyltransferase 2)
- HERPUD1 (homocysteine inducible ER protein with ubiquitin like domain 1)
- ABHD3 (abhydrolase domain containing 3, phospholipase)
- COL7A1 (collagen type VII alpha 1 chain)
- MBLAC2 (metallo-beta-lactamase domain containing 2)
- PLEKHA4 (pleckstrin homology domain containing A4)
- NCKAP5L (NCK associated protein 5 like)
- NRP1 (neuropilin 1)
- SEC61B (SEC61 translocon subunit beta)
- ITM2B (integral membrane protein 2B)
- ANAPC11 (anaphase promoting complex subunit 11)
- RAP1B (RAP1B, member of RAS oncogene family)
- ZNF184 (zinc finger protein 184)
- FGA (fibrinogen alpha chain)
- KCNK1 (potassium two pore domain channel subfamily K member 1)
- SPPL2B (signal peptide peptidase like 2B)
- TIMM22 (translocase of inner mitochondrial membrane 22)
- PTPDC1 (protein tyrosine phosphatase domain containing 1)
- SLC67A1 (solute carrier family 67 member 1)
- PLK4 (polo like kinase 4)
- B3GNT2 (UDP-GlcNAc:betaGal beta-1,3-N-acetylglucosaminyltransferase 2)
- ZNF776 (zinc finger protein 776)
- APOE (apolipoprotein E)
- BLOC1S5 (biogenesis of lysosomal organelles complex 1 subunit 5)
- SLC71A2 (solute carrier family 71 member 2)
- PCBD2 (pterin-4 alpha-carbinolamine dehydratase 2)
- FHIT (fragile histidine triad diadenosine triphosphatase)
- GJC1 (gap junction protein gamma 1)
- CAPZB (capping actin protein of muscle Z-line subunit beta)
- VAPA (VAMP associated protein A)
- HRH1 (histamine receptor H1)
- RAB8B (RAB8B, member RAS oncogene family)
- CFAP410 (cilia and flagella associated protein 410)
- NCOA4 (nuclear receptor coactivator 4)
- SAMD8 (sterile alpha motif domain containing 8)
- SELENOK (selenoprotein K)
- ACAP3 (ArfGAP with coiled-coil, ankyrin repeat and PH domains 3)
- RP9 (RP9 pre-mRNA splicing factor)
- SGCE (sarcoglycan epsilon)
- NMRK1 (nicotinamide riboside kinase 1)
- SLC49A4 (solute carrier family 49 member 4)
- RPL36A (ribosomal protein L36a)
- DNAH12 (dynein axonemal heavy chain 12)
- ALS2CL (ALS2 C-terminal like)
- ZBTB49 (zinc finger and BTB domain containing 49)
- STRIP2 (striatin interacting protein 2)
- PCBD1 (pterin-4 alpha-carbinolamine dehydratase 1)
- PCLO (piccolo presynaptic cytomatrix protein)
- LCOR (ligand dependent nuclear receptor corepressor)
- CEP85L (centrosomal protein 85L)
- MT1X (metallothionein 1X)
- ZBTB6 (zinc finger and BTB domain containing 6)
- RWDD4 (RWD domain containing 4)
- ARFGEF3 (ARFGEF family member 3)
- AREG (amphiregulin)
- ITGA7 (integrin subunit alpha 7)
- BAHCC1 (BAH domain and coiled-coil containing 1)
- DEF8 (differentially expressed in FDCP 8 homolog)
- ELMO1 (engulfment and cell motility 1)
- GABARAPL1 (GABA type A receptor associated protein like 1)
